# Bergenin

Organism: Homo sapiens
Source: Enrichr library Proteomics Drug Atlas 2023
Set type: proteins whose abundance changes after treatment with a compound
Resource: https://www.nature.com/articles/s41587-022-01539-0

Up-regulated or higher (145):
ACAP3, ADGRL1, ADPRH, AMMECR1L, ANO1, ARHGEF17, ATAD2B, ATF1, ATG2B, ATP8B3, BET1, BNIP2, C1QTNF3, CASP2, CCDC14, CD81, CDC37L1, CDKN3, CELSR3, CENPH, CERS6, COPS4, COPZ1, COX18, CPA4,
CRIM1, CTNNAL1, DDHD2, DDTL, DDX39A, DEPDC7, DMTF1, DNAAF2, DNAH14, DYM, DYNLL2, ENC1, ENOX1, F2R, F3, FAIM, FLNB, FOXM1, FOXO1, GGACT, GPN3, GPX8, GTF3C6, H1-4, HERC3,
HERC4, HNRNPR, HOXB7, HPS1, HSPBP1, IFITM3, IPO4, KCTD1, KIAA1210, KLK6, LMLN, MAFF, MAGEA2, MAT1A, MCM8, METTL6, MGA, MPDU1, MSX2, NAA40, NAA80, NEDD4, NEK4, ODC1, PAK5,
PIGX, PITPNC1, POLR2L, PRRX2, PTCD2, PTP4A2, PTTG1IP, PUS10, RAD51B, RASAL1, RFXAP, RHBDD2, RHOBTB3, RPL26, SBNO2, SCARA3, SEC13, SEC22A, SEMA6B, SH2D5, SHCBP1, SLC19A2, SLC25A19, SLC29A1, SLC35F2,
SLC6A17, SLC7A5, SMAD1, SNTB1, SOX4, SPOP, SRD5A3, SURF2, SUV39H1, SYTL3, TAF2, TCEA2, TEC, TENT2, TLE1, TMEM131L, TMEM186, TMEM63A, TOR1AIP2, TRIM37, TSLIG1, TUB, TXNL4B, UBE2S, UEVLD,
UVRAG, VRK1, VSIR, WDR90, WNT16, XTBD1, YAF2, ZIC5, ZKSCAN2, ZKSCAN4, ZNF12, ZNF142, ZNF324, ZNF48, ZNF551, ZNF566, ZNF652, ZNF777, ZNF799, ZWILCH

Down-regulated or lower (149):
- TNNI3 (troponin I3, cardiac type)
- MYZAP (myocardial zonula adherens protein)
- KDM6B (lysine demethylase 6B)
- FBXO44 (F-box protein 44)
- MREG (melanoregulin)
- MEX3A (mex-3 RNA binding family member A)
- SPHK2 (sphingosine kinase 2)
- SMOX (spermine oxidase)
- DSC2 (desmocollin 2)
- SULF2 (sulfatase 2)
- SUCO (SUN domain containing ossification factor)
- AZGP1 (alpha-2-glycoprotein 1, zinc-binding)
- KLC3 (kinesin light chain 3)
- HPCAL1 (hippocalcin like 1)
- BAHCC1 (BAH domain and coiled-coil containing 1)
- NUCKS1 (nuclear casein kinase and cyclin dependent kinase substrate 1)
- SEPTIN5 (septin 5)
- PPP1R3D (protein phosphatase 1 regulatory subunit 3D)
- WSB1 (WD repeat and SOCS box containing 1)
- HBA1 (hemoglobin subunit alpha 1)
- ZNF587 (zinc finger protein 587)
- GGT7 (gamma-glutamyltransferase 7)
- LACC1 (laccase domain multifunctional purine nucleosidase 1)
- SS18 (SS18 subunit of BAF chromatin remodeling complex)
- EIF3C (eukaryotic translation initiation factor 3 subunit C)
- SIGIRR (single Ig and TIR domain containing)
- PIK3CD (phosphatidylinositol-4,5-bisphosphate 3-kinase catalytic subunit delta)
- BCKDK (branched chain keto acid dehydrogenase kinase)
- SEMG1 (semenogelin 1)
- APOE (apolipoprotein E)
- OASL (2'-5'-oligoadenylate synthetase like)
- SLC35E1 (solute carrier family 35 member E1)
- CTSL (cathepsin L)
- TMEM184B (transmembrane protein 184B)
- AP1S2 (adaptor related protein complex 1 subunit sigma 2)
- NFXL1 (nuclear transcription factor, X-box binding like 1)
- SESN1 (sestrin 1)
- TACSTD2 (tumor associated calcium signal transducer 2)
- DDX46 (DEAD-box helicase 46)
- ENY2 (ENY2 transcription and export complex 2 subunit)
- RUSC2 (RUN and SH3 domain containing 2)
- CCSAP (centriole, cilia and spindle associated protein)
- ZNF654 (zinc finger protein 654)
- CACNA2D2 (calcium voltage-gated channel auxiliary subunit alpha2delta 2)
- COPRS (coordinator of PRMT5 and differentiation stimulator)
- FTL (ferritin light chain)
- CDC42SE2 (CDC42 small effector 2)
- F13A1 (coagulation factor XIII A chain)
- NOS1 (nitric oxide synthase 1)
- NGFR (nerve growth factor receptor)
- TPST2 (tyrosylprotein sulfotransferase 2)
- ILRUN (inflammation and lipid regulator with UBA-like and NBR1-like domains)
- JPT1 (Jupiter microtubule associated homolog 1)
- RNASET2 (ribonuclease T2)
- LRRCC1 (leucine rich repeat and coiled-coil centrosomal protein 1)
- PRG4 (proteoglycan 4)
- ZNF503 (zinc finger protein 503)
- ZNF280B (zinc finger protein 280B)
- KCNN4 (potassium calcium-activated channel subfamily N member 4)
- CASP10 (caspase 10)
- ZNF236 (zinc finger protein 236)
- SYNPO (synaptopodin)
- CD40 (CD40 molecule)
- PIP (prolactin induced protein)
- LRRC49 (leucine rich repeat containing 49)
- ERCC6L2 (ERCC excision repair 6 like 2)
- TMOD2 (tropomodulin 2)
- GDF15 (growth differentiation factor 15)
- SNX29 (sorting nexin 29)
- GRAMD2B (GRAM domain containing 2B)
- PFDN1 (prefoldin subunit 1)
- L1CAM (L1 cell adhesion molecule)
- ZNF624 (zinc finger protein 624)
- KCTD12 (potassium channel tetramerization domain containing 12)
- BTN2A1 (butyrophilin subfamily 2 member A1)
- TIMM10 (translocase of inner mitochondrial membrane 10)
- CALU (calumenin)
- APOBEC3G (apolipoprotein B mRNA editing enzyme catalytic subunit 3G)
- KANK3 (KN motif and ankyrin repeat domains 3)
- TM7SF3 (transmembrane 7 superfamily member 3)
- DBNL (drebrin like)
- MADD (MAP kinase activating death domain)
- FAM174A (family with sequence similarity 174 member A)
- CYP4F11 (cytochrome P450 family 4 subfamily F member 11)
- PGGHG (protein-glucosylgalactosylhydroxylysine glucosidase)
- BDH2 (3-hydroxybutyrate dehydrogenase 2)
- NDRG1 (N-myc downstream regulated 1)
- IGSF8 (immunoglobulin superfamily member 8)
- FTH1 (ferritin heavy chain 1)
- ATL1 (atlastin GTPase 1)
- HLA-F (major histocompatibility complex, class I, F)
- PHF1 (PHD finger protein 1)
- LOC400499
- STMN1 (stathmin 1)
- C2CD4C (C2 calcium dependent domain containing 4C)
- PEA15 (proliferation and apoptosis adaptor protein 15)
- PPP1R11 (protein phosphatase 1 regulatory inhibitor subunit 11)
- GCC1 (GRIP and coiled-coil domain containing 1)
- PXN (paxillin)
- GLA (galactosidase alpha)
- MKNK2 (MAPK interacting serine/threonine kinase 2)
- THEMIS2 (thymocyte selection associated family member 2)
- ZYX (zyxin)
- FMNL1 (formin like 1)
- ZNF616 (zinc finger protein 616)
- CDK18 (cyclin dependent kinase 18)
- ZNF57 (zinc finger protein 57)
- ZFP62 (ZFP62 zinc finger protein)
- ZBTB3 (zinc finger and BTB domain containing 3)
- TFDP2 (transcription factor Dp-2)
- TPD52 (tumor protein D52)
- MCRIP1 (MAPK regulated corepressor interacting protein 1)
- SS18L1 (SS18L1 subunit of BAF chromatin remodeling complex)
- ZFYVE1 (zinc finger FYVE-type containing 1)
- VCPKMT (valosin containing protein lysine methyltransferase)
- PTMS (parathymosin)
- MYH4 (myosin heavy chain 4)
- BLOC1S3 (biogenesis of lysosomal organelles complex 1 subunit 3)
- ACTBL2 (actin beta like 2)
- MISP3 (MISP family member 3)
- CLDN3 (claudin 3)
- COL2A1 (collagen type II alpha 1 chain)
- KLHDC8B (kelch domain containing 8B)
- TBC1D25 (TBC1 domain family member 25)
- PSAP (prosaposin)
- MAP2 (microtubule associated protein 2)
- NFE2L2 (NFE2 like bZIP transcription factor 2)
- MSRB2 (methionine sulfoxide reductase B2)
- ZNF771 (zinc finger protein 771)
- PAQR7 (progestin and adipoQ receptor family member 7)
- MYCBP (MYC binding protein)
- ZNF525 (zinc finger protein 525)
- ADAM21 (ADAM metallopeptidase domain 21)
- MCTP2 (multiple C2 and transmembrane domain containing 2)
- KLF10 (KLF transcription factor 10)
- PER1 (period circadian regulator 1)
- TSC22D4 (TSC22 domain family member 4)
- FRS2 (fibroblast growth factor receptor substrate 2)
- NSFL1C (NSFL1 cofactor)
- FN1 (fibronectin 1)
- BCL6 (BCL6 transcription repressor)
- CDKN1A (cyclin dependent kinase inhibitor 1A)
- LYPD3 (LY6/PLAUR domain containing 3)
- TMSB10 (thymosin beta 10)
- CRAT (carnitine O-acetyltransferase)
- GALNT4 (polypeptide N-acetylgalactosaminyltransferase 4)
- NFE2L1 (NFE2 like bZIP transcription factor 1)
- ADIRF (adipogenesis regulatory factor)
- JAG1 (jagged canonical Notch ligand 1)
